# GSE150055 0 V 1 MELPHALAN HUMAN

Organism: Homo sapiens
Source: Enrichr library RummaGEO DrugPerturbations 2025
Set type: genes differentially expressed after treatment with a drug or compound
Resource: https://rummageo.com/

Up-regulated or higher (1355):
AAK1, AARS2, ABCA5, ABCB6, ABCD1, ABCF3, ABCG4, ABHD11, ABRA, ABTB2, ACAA1, ACAD8, ACADS, ACAP2, ACER2, ACHE, ACKR2, ACO2, ACSF2, ACTR8, ACY1, ADAMTS7, ADAMTSL4, ADAT1, ADCY5,
ADGRG6, ADM, ADPRHL1, ADRB2, AEN, AFTPH, AGBL5, AGPAT2, AGTRAP, AIFM2, AK1, AKIRIN1, AKR1B1, ALAD, ALAS1, ALKBH6, AMZ2, ANAPC4, ANGPT1, ANK1, ANKRD18A, ANKRD18B, ANKRD42, ANKRD46, ANKRD53,
ANXA1, ANXA4, AOPEP, AP1G1, AP1S1, APEH, APLP1, APOBEC3C, APOBEC3F, APOBEC3G, APOBEC3H, APOE, APOO, APRT, APTX, AQP10, ARAP1, ARF1, ARF3, ARHGAP27, ARHGAP30, ARHGAP4, ARHGEF12, ARHGEF16, ARIH2,
ARL4C, ARMH4, ARPC5L, ARRDC3, ASB1, ASCC3, ASPNAT, ATAD1, ATOSB, ATP1A2, ATP1A4, ATP5F1B, ATP5F1D, ATP5MC1, ATP5MC3, ATP5MF, ATP5MG, ATP5MJ, ATP5PD, ATP6AP1, ATP6V0A1, ATP6V0B, ATP6V0D1, ATP6V1A, ATP6V1B2,
ATP6V1F, ATP6V1G1, ATP6V1G2, ATP8B2, AXIN2, AZU1, B3GAT3, B3GNT8, B4GALNT3, B4GALT1, BAG6, BAK1, BASP1, BAX, BBC3, BBS4, BCAS4, BCL2L1, BHLHA15, BLCAP, BLOC1S2, BMP2K, BPIFB1, BRMS1L, BRPF3,
BSCL2, BSDC1, BTBD10, BTG1, BTG2, BUB1B-PAK6, BYSL, C10orf88, C11orf98, C1orf105, C1orf122, C1QTNF6, C1S, C2CD2L, C6orf132, C6orf62, CA2, CA5A, CA8, CABYR, CACFD1, CACNA2D2, CACNA2D4, CACNG6, CADPS2,
CAMK1, CAMK2N2, CAPN1, CAPNS1, CASP9, CATSPERG, CC2D1B, CCDC136, CCDC142, CCDC24, CCDC60, CCDC74A, CCDC85B, CCDC88B, CCDC90B, CCHCR1, CCND2, CCNDBP1, CCNI, CCNK, CCP110, CCR9, CD200R1L, CD52, CD74,
CDC42BPG, CDC50A, CDCA7, CDIP1, CDK5R1, CDNF, CDPF1, CEACAM1, CEACAM21, CEL, CELF3, CEND1, CEP85L, CERS6, CES2, CFAP119, CGN, CHAMP1, CHCHD10, CHD8, CHEK2, CHLSN, CHORDC1, CHPT1, CHRNB1,
CIAPIN1, CIB1, CILP2, CIROZ, CKB, CLCN5, CLCNKA, CLDN10, CLIP3, CLN8, CLPTM1, CLSTN3, CLTC, CMBL, CMTM3, CMTM4, CNNM3, CNRIP1, COA4, COG1, COL13A1, COL17A1, COL9A3, COMTD1, COPA,
COPB2, COPG1, COPRS, COPZ2, COQ10B, COQ9, CORIN, COX17, COX18, COX5B, COX6A1, COX6B1, COX7A1, COX7A2, COX8A, COXFA4, CPE, CPLX1, CPSF4, CPT1A, CPT1C, CPT2, CPTP, CRAT, CROT,
CS, CSDC2, CSF1, CSF3R, CSNK1G1, CSNK2B, CSPG4, CSRNP2, CSRP3, CTSA, CTSD, CTSV, CTSZ, CUL4A, CUL7, CXCR4, CXXC4, CYB561D2, CYB5D2, CYB5R1, CYCS, CYFIP2, CYP11A1, CYP2U1, CYSTM1,
D2HGDH, DACT1, DALRD3, DBNDD1, DCP1B, DCTN1, DCTN2, DDA1, DDB2, DDR1, DDX56, DECR2, DEDD2, DENND4C, DESI2, DGAT1, DGKA, DHDDS, DHRS1, DIAPH1, DIPK1B, DIRAS1, DLGAP3, DLST, DNAAF3,
DNAI3, DNAJC4, DNASE1L1, DNASE1L2, DOC2A, DRAM1, DRAXIN, DRD1, DSC3, DUOX2, DUOXA2, DUSP13A, DUSP14, DUSP15, DUSP6, DUXA, DZIP3, E2F2, E2F7, EBAG9, ECI1, EDA2R, EDEM3, EDF1, EDNRB,
EFNB1, EGFL7, EI24, ELAC1, ELAPOR2, ELF3, ELFN1, ELL, ELL2, ELL3, ELOC, ELOF1, EML2, ENGASE, ENHO, ENO3, ENPP1, ENTPD4, ENY2, EPHA2, EPHA4, EPHB3, EPS8L2, ERLIN2, ERMARD,
ERVK3-1, ESRP2, ESRRA, ETFB, ETNK2, ETV5, EVX2, EXOG, EYA3, EZR, F11R, FAM171B, FAM199X, FAM222A, FAM3C, FAM43A, FAM50A, FAM91A1, FASN, FASTKD1, FAXDC2, FBH1, FBXL2, FBXO2, FBXO22,
FBXO28, FBXO32, FBXO33, FBXO44, FBXO6, FBXW7, FCSK, FDX2, FDXR, FGF10, FGF18, FGFR3, FGR, FITM2, FKBP10, FKBP2, FLCN, FMC1-LUC7L2, FNDC4, FOXD2, FOXH1, FOXI3, FRMPD2, FST, FUOM,
FXR2, G6PC3, GAA, GADD45A, GAL3ST4, GALK1, GALNS, GALNT12, GAMT, GAS2L1, GASK1B, GATA2, GATD3, GBA1, GDF11, GDF15, GDF2, GDI1, GFOD1, GGT7, GGTLC3, GHITM, GIPR, GJD3, GKN1,
GLRX, GLS2, GLTP, GMIP, GMPPA, GMPR, GMPR2, GNAZ, GNE, GNL1, GNPDA1, GOLGA2, GOLT1A, GORASP1, GOSR2, GPC1, GPCPD1, GPD1, GPNMB, GPR137, GPR19, GPRC5C, GPX1, GPX3, GRAPL,
GRHL3, GRIK5, GRIN3B, GRIP2, GSTK1, GSTZ1, GXYLT1, GYPC, GZMM, H1-2, H2AC11, H2AC19, H2AC4, H2AC6, H2AJ, H2BC11, H2BC12, H2BC15, H2BC4, H2BC5, H3C13, H4C15, HADHB, HAGHL, HAP1,
HAS2, HCCS, HDHD3, HEXA, HIC2, HMCES, HMGXB3, HMOX2, HOXB1, HPN, HPS5, HRAS, HSBP1L1, HSD17B14, HSPA4L, HSPA9, HSPB8, HTR3A, HYAL2, HYPK, IBTK, ICA1, ICOSLG, ID1, ID2,
ID3, ID4, IDH3A, IER5, IFITM2, IGFBPL1, IGSF3, IGSF8, IKBKE, IMPA1, IMPDH2, INKA2, INPP1, INPP5D, INPPL1, INSYN1, INSYN2A, INTS6L, IP6K3, IPO13, IPPK, IRX3, IRX5, ISCA2, ISCU,
ISYNA1, ITGA6, ITM2A, ITSN1, IVD, JADE2, JAG1, JCAD, JKAMP, JOSD2, KANSL2, KATNAL1, KAZALD1, KBTBD8, KCNJ10, KCNJ2, KCTD10, KCTD12, KCTD17, KDR, KGD4, KIAA0513, KIF1C, KIF3A, KIF3C,
KIF5C, KIFAP3, KITLG, KLC3, KLHDC7A, KLHL12, KLLN, KLRF2, KPNA1, KRABD2, KRT32, KRT6A, KRTAP10-11, LACC1, LAD1, LAMA1, LAMA4, LAMTOR1, LAMTOR2, LAMTOR4, LAP3, LARP4, LATS1, LATS2, LCN9,
LCOR, LETMD1, LGI4, LIF, LILRB1, LIMK2, LIN7B, LIX1, LMBRD2, LMO2, LMTK2, LMTK3, LOC102724023, LPGAT1, LRATD1, LRP2, LRPAP1, LRRC4, LRRC73, LRRTM3, LRWD1, LYNX1, LYPD6, LYPD6B, LYPLA2,
LYRM9, LZTS1, MAEA, MAFB, MAGEF1, MAGI1, MALT1, MAP1LC3B, MAP3K1, MAP3K12, MAPDA, MAPK11, MAPK8IP1, MAPRE3, MARCHF6, MARS2, MASP1, MAST2, MAST4, MCEE, MDH2, MDM2, MED29, MEF2C, MEGF10,
METAP1, METRN, METRNL, METTL27, METTL8, MGRN1, MICA, MICAL1, MICALL1, MICOS13, MIEN1, MIER3, MKNK1, MLF2, MLXIPL, MMP24OS, MOCS1, MPC1, MPC2, MPP3, MPV17L2, MRM2, MRPL12, MRPL21, MRPL24,
MRPL32, MRPL35, MRPL39, MRPL41, MRPL49, MRPL53, MRPS11, MRPS16, MRPS22, MRPS34, MRPS5, MRRF, MSANTD3, MSANTD3-TMEFF1, MSMP, MSX2, MTCH1, MTCH2, MTFMT, MTFR1L, MTG2, MTHFR, MTMR3, MTMR7, MTPN,
MTX3, MUC1, MUC19, MUL1, MVP, MYLIP, MYO1B, MYO6, MYSM1, N4BP3, NAB1, NABP1, NAPB, NAPRT, NAPSA, NAV2, NAXE, NCBP3, NCCRP1, NCDN, NCEH1, NCR3LG1, NDFIP1, NDFIP2, NDRG2,
NDUFA3, NDUFA7, NDUFA8, NDUFAB1, NDUFAF4, NDUFAF5, NDUFAF6, NDUFAF8, NDUFB3, NDUFB8, NDUFB9, NDUFS2, NDUFS3, NDUFV1, NDUFV3, NECAB3, NECAP1, NEFL, NEFM, NELFCD, NENF, NFE2L2, NFS1, NFX1, NFYB,
NGEF, NGFR, NHSL3, NID2, NINJ1, NIPA1, NIT1, NKIRAS2, NME1, NMT1, NOAZFP, NOC2L, NOL6, NOL8, NOP16, NOSTRIN, NPM3, NPPC, NPRL2, NRG2, NSF, NSG1, NSRP1, NT5C, NT5DC3,
NTMT1, NTPCR, NUDT14, NUDT22, NUDT7, NUTF2, NUTM2D, OCRL, ODAD3, ODF2L, OGDH, OGDHL, OPRL1, OR2V1, ORAI2, ORAI3, OSBPL3, OSTM1, OVCA2, P2RX6, P2RY14, P3H2, PACSIN1, PALM3, PARD6G,
PCBP4, PCDH1, PCDHB11, PCNA, PCYT1A, PCYT2, PDCD6, PDE4A, PDE4C, PDLIM1, PEMT, PEX11G, PEX19, PFKFB2, PGAP1, PGF, PGPEP1, PHB1, PHC1, PHLDA1, PHLDA3, PHLDB3, PHPT1, PHYH, PI3,
PI4K2B, PI4KB, PIDD1, PIK3C2A, PIK3R3, PIP4K2C, PITPNB, PITPNM1, PITRM1, PKD1L2, PKD1L3, PLAU, PLCD1, PLCD3, PLCD4, PLEKHA1, PLEKHA5, PLEKHB1, PLEKHB2, PLEKHG3, PLK3, PLPPR2, PLS1, PLTP, PLXNB3,
PMPCA, PNMA2, PNPO, PODXL, POLDIP2, POLH, POLR2H, POLR3A, POP5, POU3F1, PPARGC1A, PPID, PPIF, PPM1A, PPM1D, PPM1K, PPM1M, PPP1R21, PPP1R9B, PPP4R3A, PPY, PRAMEF12, PRAP1, PRDM7, PRDX1,
PREB, PREPL, PRICKLE1, PRKAA1, PRKAB1, PRKAG2, PRKCD, PRKCG, PRKX, PRNP, PRODH, PRPF40B, PRR13, PRSS35, PSAPL1, PSMB10, PSMD3, PSMD8, PSTPIP2, PTBP3, PTCHD4, PTEN, PTGR2, PTPN1, PTPN12,
PTPRU, PTS, PUSL1, PWWP2B, PYDC1, PYGB, QARS1, QPRT, RAB11FIP1, RAB14, RAB1A, RAB26, RAB2B, RAB37, RAB3A, RAB5C, RAB5IF, RAB6B, RABEP2, RABGGTA, RAC2, RALGAPB, RAP1GAP, RAP2B, RAPGEF3,
RASL10B, RASL11B, RBMX2, RBPMS2, RC3H2, RCAN3, RDH13, REDIC1, REEP2, REEP6, RELL2, RELT, RENBP, RETSAT, REV1, REXO2, RFTN1, RGL3, RGMA, RGPD1, RGPD5, RGS16, RGS5, RHBDF2, RHOBTB2,
RHOC, RHOD, RHOG, RIC8A, RIMS3, RINL, RIPK1, RIPOR2, RNASEK, RND2, RNF123, RNF14, RNF141, RNF19B, RNF215, RNF40, RNPEP, RPL26L1, RPP25L, RPP38, RPRD1B, RPS27L, RPS6KA1, RRM2B, RRP12,
RSPO3, RTKN, RTL5, RTN4R, RUBCN, RUSC1, RYR1, S100A10, S100A11, S100A13, S100A6, SACK1F, SACK1H, SACM1L, SALL4, SARS1, SBK1, SBNO1, SCAF1, SCML1, SCN2A, SCN4B, SCN5A, SCNN1A, SCRIB,
SDC1, SDC3, SDC4, SDE2, SDHA, SDHB, SDSL, SEC11C, SEC31A, SEC61A1, SELENBP1, SELENOH, SELENOI, SELENOT, SEMA3B, SEMA3F, SERINC2, SERP2, SERPINB1, SERTAD1, SESN1, SESN2, SFTPA2, SFXN4, SGCA,
SH3BGRL3, SH3TC1, SH3TC2, SHB, SHC1, SHISA5, SHROOM1, SHROOM2, SIAE, SIDT2, SIKE1, SIRT2, SLC10A2, SLC12A4, SLC16A14, SLC16A5, SLC22A17, SLC25A11, SLC25A15, SLC25A16, SLC25A19, SLC25A20, SLC25A21, SLC25A22, SLC25A25,
SLC25A35, SLC25A39, SLC25A44, SLC25A45, SLC26A2, SLC26A9, SLC27A6, SLC29A4, SLC2A11, SLC30A1, SLC30A5, SLC35G2, SLC38A1, SLC39A12, SLC39A13, SLC43A2, SLC44A2, SLC48A1, SLC49A3, SLC4A1AP, SLC4A2, SLC50A1, SLC52A1, SLC67A1, SLC6A14,
SLC6A2, SLC6A20, SLC6A6, SLC7A2, SLC7A8, SLC9A1, SLFN5, SLPI, SMAD2, SMAP2, SMARCAL1, SMG7, SMIM29, SMPDL3A, SMTNL1, SMTNL2, SNAI3, SNAP91, SNPH, SNX14, SNX21, SOD3, SOHLH1, SP6, SPACA9,
SPAM1, SPATA18, SPATA20, SPDYE2B, SPINK1, SPINK4, SPINT1, SPIRE2, SPRED2, SPRY2, SPRY4, SPRYD4, SPSB2, SPTLC1, SPTSSA, SRCIN1, SRD5A3, SRGAP2, SRGAP2B, SRPRA, SS18L1, SSC4D, SSU72L1, SSU72L2, ST3GAL1,
ST6GALNAC2, STAMBP, STAT6, STEAP3, STING1, STK16, STK17A, STMN3, STN1, STON2, STRADA, STRBP, STX12, STX3, STXBP1, STYXL1, SUCLG1, SULF2, SUMF2, SUOX, SUPT5H, SUPT7L, SUPV3L1, SURF1, SUSD2,
SUSD6, SWSAP1, SYNE4, SYNGR1, SYNGR3, SYT7, SYT8, SYTL1, TAB3, TAC3, TAF11, TAF11L11, TAF11L12, TAF11L14, TAOK2, TARBP2, TARS2, TAX1BP3, TBCB, TBX2, TBX21, TBX3, TBX5, TCTA, TDRP,
TECRL, TENT5A, TENT5C, TEP1, TERF2IP, TEX10, TEX264, TFG, TFIP11, TGFB2, TGFB3, TGM5, THAP4, THAP8, THBS4, TIGAR, TIMM17A, TIMM22, TIMM44, TIMM50, TJP2, TKFC, TKT, TLCD1, TLCD5,
TLE6, TM7SF2, TM7SF3, TMA7, TMC4, TMCC2, TMED4, TMEM11, TMEM127, TMEM132A, TMEM141, TMEM191B, TMEM200C, TMEM201, TMEM214, TMEM250, TMEM258, TMEM40, TMEM63B, TMEM68, TMEM71, TMEM80, TMEM87A, TMPRSS9, TMX2,
TMX4, TNFRSF10A, TNFRSF10B, TNFRSF10C, TNFRSF10D, TNFRSF11A, TNFRSF21, TNFSF9, TNNT1, TOMM34, TOP1MT, TOR1AIP2, TP53BP1, TP53I11, TP53I3, TP53INP1, TP53INP2, TPM3, TRAF4, TRAPPC10, TRAPPC13, TRAPPC2L, TRAPPC4, TRAPPC5, TRH,
TRIAP1, TRIB2, TRIM49, TRIM5, TRIM69, TRIP6, TRMT10A, TRMT5, TRMT6, TRPC1, TRPM4, TRPT1, TRPV6, TRUB1, TSLIG3C, TSPAN11, TSPAN7, TSSC4, TSTD1, TTBK1, TTC12, TTC34, TTC39A, TTPAL, TUB,
TUBA4A, TUBB2A, TUBB3, TUBG1, TUFM, TUT1, TXLNA, TXN2, TXNDC17, TXNRD2, TYMS, TYRO3, UBA1, UBE2L6, UBE2Q1, UBE2Z, UBE3B, UBP1, UCHL3, UCP2, UFD1, UNC45A, UNC5B, UQCC6, UQCR10,
UQCRB, UQCRC1, UQCRFS1, USB1, USP18, USP32, USP4, UTP4, UTS2R, VAMP2, VAMP8, VANGL2, VARS1, VAT1L, VAV2, VDAC3, VLDLR, VMA12, VOPP1, VPS13C, VPS25, VPS52, VSIR, VWA7, VWCE,
VWDE, WAS, WBP2, WDFY1, WDR11, WDR43, WDR45, WDR55, WDR77, WDR81, XPC, XPO1, XRCC4, XRN1, YDJC, YPEL4, ZBTB48, ZBTB7B, ZC2HC1C, ZDHHC16, ZDHHC23, ZDHHC5, ZDHHC7, ZFHX2, ZFYVE16,
ZFYVE21, ZKSCAN2, ZKSCAN3, ZMAT3, ZNF18, ZNF195, ZNF326, ZNF337, ZNF385A, ZNF396, ZNF425, ZNF433, ZNF44, ZNF467, ZNF526, ZNF550, ZNF561, ZNF563, ZNF611, ZNF655, ZNF706, ZNF763, ZNF768, ZNF774, ZNF778,
ZNF79, ZNHIT3, ZNRF3, ZSCAN4, ZSWIM8

Down-regulated or lower (538):
A4GALT, ABCA8, ACKR3, ACTA2, ACTC1, ACTG2, ACTN1, ACTN2, ADAM12, ADAM19, ADAM28, ADAMTS12, ADAMTS19, ADAMTS2, ADAMTS6, ADAMTS9, ADAMTSL1, ADD2, ADGRL3, AFAP1, AFF3, AFG2A, AGAP1, AK1, AKAP6,
AKT3, ALDH1L2, ALPK2, ANKH, ANKRD44, ANKRD63, ANLN, ANO1, ANO6, ANOS1, ANXA3, ANXA6, APBA1, APBB2, ARHGAP1, ARHGAP26, ARHGEF9, ARL15, ARPP21, ASB2, ASPM, ASS1, ASTN2, ATP2B4, ATP9A,
ATRNL1, ATXN1, BABAM2, BCAS3, BCAT1, BCL11A, BEX2, BIRC5, BMP10, BMP6, BMP7, BUB1, BUB1B-PAK6, C1orf198, CABIN1, CACHD1, CACNA1C, CACNA2D1, CACNB2, CADPS2, CALD1, CAMK1D, CAMK4, CARHSP1, CAV3,
CAVIN1, CCDC3, CCN4, CCNB1, CDC20, CDCA2, CDCA7L, CDH13, CDH15, CDH2, CDK14, CDK5RAP2, CDKAL1, CENPF, CEP112, CFH, CHD1, CHSY3, CITED2, CKAP2L, CKM, CLASP1, CLSTN2, CNKSR3, CNN1,
CNOT11, CNTN4, COBL, COL11A1, COL12A1, COL14A1, COL22A1, COL2A1, COL3A1, COL4A2, COL4A6, COL5A2, COL8A1, COMMD7, CRABP2, CRACD, CRISPLD2, CRTC3, CRYBG3, CSRP1, CTNNA1, CTNNA3, CTNND2, CUL1, CUX1,
CXCL10, CXCL12, DBNDD2, DCLK2, DENND1A, DEPDC1, DIP2C, DIRAS3, DIS3L2, DLC1, DMD, DOCK1, DOCK3, DOCK4, DOCK5, DPF3, DPYSL5, DTNA, DUSP5, DYM, DYNC2H1, DYSF, ECE1, ECT2, EEPD1,
EFNA5, EFNB2, EFNB3, EGR1, EHBP1, EMID1, EMILIN1, EMILIN2, ENTREP2, EPB41L3, EPHB2, ERBB2, ERBB4, ERC1, ERGIC1, ETS1, ETS2, EXOC4, EXOC6B, EXT1, EYA1, FAF1, FAM171A1, FAM241A, FARS2,
FBXL17, FBXL7, FCHSD2, FEM1C, FGF12, FGGY, FIBIN, FILIP1, FLRT2, FMNL3, FOXM1, FRMD5, FRY, FSD2, FTO, FZD1, FZD2, GATA6, GDF6, GGA2, GLI3, GLIPR2, GNG7, GPC3, GPC5,
GPC6, GPHN, GPRIN3, GPT2, GRB10, GREM1, GREM2, GRID1, GRID2, GRIK1, GRIK5, GRK5, GUCY1A2, HCN1, HDAC4, HDAC5, HECW2, HEPH, HEY2, HIP1, HMBOX1, HMGA2, HMGB2, HOOK2, HRH2,
HRK, HSD3B2, HSPB3, HSPB7, IGFBP3, IGFBP7, IGSF9B, IL17RD, IL1RAP, INAFM2, INHBA, INPP5A, ITGA1, ITGA8, ITGA9, ITGB5, ITPK1, ITPR1, ITSN2, JMJD1C, JPH1, JPH2, KALRN, KANK1, KANK2,
KCNK6, KCNN2, KCNQ1, KCNQ5, KCTD15, KCTD16, KIF16B, KIF20A, KIF23, KIF4A, KLF12, KLHL13, KLHL23, KLHL3, KPNA2, LAMA2, LARGE1, LCLAT1, LDB3, LDLRAD3, LDLRAD4, LEFTY2, LGALS8, LIMA1, LMNB1,
LMOD1, LNX1, LOXL2, LOXL4, LPP, LRATD2, LRBA, LRRC32, LTBP1, LYRM4, MACROD2, MAGI2, MAN1C1, MANEA, MAP4, MAP6, MARCHF1, MARCHF11, MATN2, MATN3, MAZ, MB21D2, MBOAT1, MDK, MEIS2,
MEX3A, MFAP2, MFAP4, MGMT, MLIP, MSI2, MSS51, MTMR10, MTSS1, MTUS2, MYC, MYL4, MYL9, MYLK, MYO18B, MYO1E, MYO5B, MYOF, MYOM1, NACA, NAP1L3, NBAS, NBEA, NCAM1, NDC80,
NEDD4L, NEK6, NFATC1, NFIB, NFIX, NIBAN1, NR1D2, NRK, NRP2, NTM, NXPH2, PALLD, PALM2AKAP2, PANX1, PARD3, PATJ, PBX1, PCBD1, PCBP2, PCDH10, PCDH18, PCDH7, PCDHB3, PCDHB5, PCNX2,
PCYT1B, PDGFD, PDGFRB, PDLIM3, PDZRN3, PEAK1, PFKFB4, PFKP, PGM5, PHACTR1, PHF19, PHF20, PHF24, PHGDH, PHLDB2, PIGU, PKIG, PLAGL2, PLCB1, PLCB4, PLCE1, PLCL1, PLCL2, PLCXD3, PLD5,
PLEKHO1, PLPP3, PLXNA4, PM20D1, PMEPA1, POLD2, POPDC2, PPFIBP1, PPM1L, PPP1R1A, PPP1R9A, PRKAR1B, PRKCA, PRKD1, PRR11, PTGIS, PTK7, PTPRD, PTPRG, PTPRK, PTPRM, PTX3, PYCR1, PYGL, QKI,
QTMAN, RABGAP1L, RACGAP1, RAI14, RALGAPA2, RALYL, RAMP1, RANBP17, RAPGEF4, RASGRP1, RBM24, RBM38, RBMS3, RCOR2, RELN, RGPD6, RNF144A, RNF150, ROBO1, ROBO2, RPS15A, RPS6KA2, RPS6KA5, RSU1, RYR2,
SATB1, SBF2, SCAPER, SCFD2, SCG2, SEMA3G, SEMA4D, SEMA5A, SERPINE2, SH3BGRL, SHMT2, SIPA1L1, SIPA1L2, SLC20A2, SLC22A3, SLC35F2, SLC4A4, SLC8A1, SLCO3A1, SLIT3, SMARCA2, SMARCC1, SMC4, SMIM29, SMYD1,
SMYD3, SNCAIP, SND1, SNTA1, SNX29, SOBP, SORBS1, SORBS2, SORCS1, SORCS3, SPIDR, SPON1, SRGAP1, SRPX, ST6GAL2, STAC, STARD4, STOX2, STS, STXBP6, STYXL2, SULF1, SV2C, SVIL, SYT9,
TACC2, TANC2, TBC1D16, TBC1D32, TBC1D5, TBCD, TBX18, TBX20, TET2, TGFB1I1, TGFBI, TGIF2, THADA, THSD4, THSD7A, THSD7B, TLN2, TMCC3, TMTC1, TMTC4, TNNI1, TNNI3, TOP2A, TOP2B, TPM1,
TPM4, TPX2, TRAPPC9, TRIL, TRIM24, TRIM9, TSC22D2, TSC22D3, TSPAN5, TSPAN9, TSPYL5, TTC27, TTC28, TTK, TTLL10, UBE4B, UNC5C, USP28, UTRN, VPS13A, VPS13B, VPS13D, VPS45, VPS8, WDPCP,
WDR7, WNT5A, WT1, XPOT, ZC3HAV1L, ZFP36L1, ZFP36L2, ZNF354C, ZNF362, ZNF436, ZNF697, ZNF704, ZRANB3

Study: GSE150055
